# GSE158834 1 V 6 PALMITIC ACID HUMAN

Organism: Homo sapiens
Source: Enrichr library RummaGEO DrugPerturbations 2025
Set type: genes differentially expressed after treatment with a drug or compound
Resource: https://rummageo.com/

Up-regulated or higher (564):
MYO1B, RGL2, CA8, RTKN, NR2F1, RASSF7, FAM184A, PJA1, FAM171A1, SLITRK5, DBF4B, DYRK1B, PSPC1, ARHGEF2, RFC3, RAD18, SLC25A45, NR0B1, SLC16A2, ZNF248, FGFR1, TENT5A, ZNF91, TRIB2, CYTH2,
RBPMS2, NFE2L3, FGF9, CENPI, SPC24, CLPX, CASP8, PPFIA3, ZNF212, BCCIP, RASL11A, VIPR1, IFIT1, ZNF701, ARRDC1, LRRC1, SUPT20H, HNRNPUL2, PPP1R26, SCRN1, PHLPP1, NECTIN3, C5orf63, PIGA, DUSP8,
BNC2, ZNF878, ATAT1, PANK4, WDR76, PRELID2, TMEM201, NR6A1, PALLD, SPART, CELSR3, SCHIP1, FAM219A, AUTS2, CATSPERQ, BEND4, ANXA11, CCDC50, ZNF433, ENC1, KLHL23, CAV1, ADGRB1, B2M, ERCC2,
INPP5E, PLEKHS1, RAB27B, MTRF1L, CCDC9B, SPEG, DDX39B, PIK3C3, STX4, TMEM185A, DBNL, ATN1, CARMIL1, CHRAC1, GFI1, SLC2A6, SAPCD2, ECPAS, FGFRL1, USP7, SEMA3C, TPM2, GPR137, PCGF3, TMCO6,
TUBB4A, MAGED4, SGCZ, TBX1, EXOC1L, CDCA7L, BTBD3, FAXC, SIM1, TBKBP1, ARHGEF39, ZMYM3, POMT1, PDZD4, TRAF3IP2, EPCAM, DLX1, TSLIG3A, TSPYL4, PHF21B, HOXA2, CPPED1, NRP1, BNC1, CTNNBIP1,
CLCN6, PCDHA2, TRIM56, DMD, RECQL4, BARX2, HNRNPH2, TRNT1, PRR19, KLHL17, ALKBH6, EPAS1, NLRP11, GATD1, LMNB2, FAM193B, SPATS2L, BRINP3, DCAF16, RAI14, DHRS3, PCDHB2, EMILIN2, PLXNB1, TLX1,
PTGR3, CDX2, EPHA2, WLS, PRPS2, PKIB, ENKD1, RHOBTB1, TEX10, FOXF2, CCDC102A, SLFN12L, SPC25, SLIT2, HOOK2, GPM6B, ELOVL5, FA2H, FAIM, HS1BP3, YPEL3, LRP2, DDX46, KLHL14, GRB7,
PRRG1, PELI3, TFE3, LRRC34, QRFPR, MAOA, HID1, ZNF43, DBR1, KRT19, CARD6, L3MBTL3, NPTX1, GJB2, ZNF608, CCDC120, SPCS2, CHST15, ZC4H2, CLSTN1, RAPH1, SLC46A3, SSH3, TFAP2A, MSI1,
CTSA, GPATCH4, RHPN1, PPP1R9B, FCHSD1, PSTPIP2, ENTPD6, DSC3, ARHGAP40, CDK11B, PMP22, EPHA7, ZNF595, SCD5, ZNF671, NKIRAS1, GCDH, RBP7, ZNF813, JMJD4, MAPRE2, H1-2, NCF2, EPM2AIP1, NKX6-1,
TRIM69, ZNF276, KLHL21, SKIC2, GUCY1B1, HLA-DRB3, THNSL2, STOM, QPCT, TES, ZHX2, BTN2A2, P2RX5, ZMYND10, PRSS23, SMIM44, TMEM132E, DMPK, MAGEF1, RAB27A, PRKCD, PRDM6, ELF4, RELL2, MTFR2,
ASXL1, CREB5, TBC1D1, RPRM, ZNF93, SLC39A6, SACK1D, MORF4L2, TP53BP2, LHX1, ST6GAL1, ADGRE5, C17orf58, PDK2, TFRC, PUDP, ZNF334, TM6SF2, ARSJ, ARID3A, MAB21L2, TRIM38, PIGM, TPD52L1, SLC45A3,
CD9, PNMA8B, PARP14, HDAC5, JPH3, GPRIN3, RARG, FAXDC2, MYEF2, CTSV, VAV2, RBM41, RFX6, CTBP2, HNRNPU, MEIS3, OGDHL, SALL3, DACH1, GSN, KNSTRN, CLINT1, LMNA, MTMR9, RBM47,
PWWP3A, PKMYT1, DVL1, FBXL6, ASB18, RRAGD, CLIP4, PXMP4, BAG2, ZYX, CENPT, GNL3L, PLEKHG2, IFIH1, PPIC, VPS11, NR5A2, ERBB2, PGAP4, SLC2A12, SH3RF3, GLI4, TRABD2A, FAM111B, FRMD4B,
RHOU, PTCH1, WDR45, STEAP4, CEP55, HCN2, ATAD3B, GPRC5A, NUDT22, TCF7, ZBTB2, PCDHGB2, PAX6, OAS3, TTC39C, SRBD1, ORAI2, CDH12, FMN2, AGTRAP, RASSF3, CASZ1, NEDD4L, ZNF726, CAMK2A,
ZNF83, EFR3A, GLI3, INAVA, NR3C2, SP2, DUSP5, VEZF1, GLYCTK, SPAG1, SLC29A2, SHTN1, TTLL3, GK, TRIQK, ZNF700, TMEM62, LHX4, HCCS, DONSON, HNRNPDL, DYNLT3, GIGYF1, AK1, CDC6,
SLC9A7, IL6R, TTR, SETD6, TRIM46, GTPBP2, CDKN1B, LHFPL2, COBLL1, TRIM14, ARID5B, CBR1, PCNT, DIPK1B, MAP2K6, MYH14, PLPP6, RAI1, PSMD2, LMX1B, ITPKB, PROSER3, PAF1, APBB1, SPAG5,
USP27X, PRG2, TAF5, GGH, SOX13, SLC1A1, SLC26A1, ATP8B2, CHMP6, NR3C1, MOB3C, PRRG4, SFMBT1, RIPOR1, ELOVL6, ZHX1, MBD1, AFAP1L1, UPRT, SFXN4, SLC27A2, PLPPR2, CENPW, LONP1, CTNNA1,
NR2F2, CFAP20DC, TFCP2L1, TRO, ZNF85, CDKL2, CABLES1, GVQW3, SEMA4D, CORO1B, AKAP1, NHS, STXBP2, MPP3, PRKCH, KDM5B, CRYBA2, PPM1G, SAMD9, RBM20, CC2D2A, LRRFIP1, MFSD6, CXCR6, TMBIM1,
CORO6, CC2D1A, UBE2Q1, TSHZ1, PRR14, PRDM16, PHF13, KLHDC7A, TBC1D9, MTMR1, KIFC2, RAP1GAP2, PDE5A, EPN3, ZNF730, MECOM, KCNH2, RCAN1, ARHGEF16, SLC39A7, GMIP, LYN, MARCHF9, ALPK3, MAP7,
ABCA7, SGK3, MAMLD1, CDS2, WNT5A, SATB1, RALB, HOXC8, BATF3, GMPR, ZIK1, KIF16B, SMAD6, MSL3, GATA6, BASP1, MAP6, CLCN2, GDF15, CRIM1, ATP6V1H, TIMM23, GDF7, CCDC69, DYRK1A,
CBR3, TBX2, FHOD1, ABCB1, TNFRSF1A, E2F2, C20orf96, NRG2, BMF, PPP2R2C, SGPP2, ERICH5, CHMP1B, RNF128, CEP95, IPO11, TMEM25, PLCL2, ADAMTS1, HPGD, CNKSR3, KIFC3, GAS1, GNAL, SPTBN4,
RNF44, TNIK, ZFTRAF1, ELOF1, REPIN1, CCNL2, BORCS8, WASHC2A, ARHGEF37, LPCAT4, OSMR, ESRP2, SYTL5, PGR, BEX2, PARP9, STAMBPL1, MED22, DTX3L, CASP7, SYNJ2, SERPINB1, SMARCA2, TRPT1, SFXN3,
LPAR2, ZNF280A, PDE8A, PBXIP1, PDGFC, SMARCA1, ACTR3, MAP1LC3A, SRC, RAI2, MROH1, MYEOV, SLC7A6, RARB

Down-regulated or lower (932):
ZNF503 LDHD TMTC3 UTP25 EIF1AX CZIB TOX4 LRRC8D C2CD5 PFAS VPS37A MED11 CDH15 PABPC4 CBX5 RPL26 SHISA2 PCNX4 GIT2 PTPRU PLXNC1 PRPF8 BNIP3L MFHAS1 RNF167
ALDH2 PCYOX1L RAN POFUT1 GAS6 ADM2 PFDN5 PTGER2 TRIOBP TAF12 ARHGEF10 RPAIN CHD1L FLII BMP1 BRD1 ALKBH5 SMARCB1 ENTPD5 SARS1 AARS1 EIF4EBP2 RPS4X BCKDHA APOBEC3C
COL23A1 SERPINE2 NIPSNAP2 IFRD1 POLE3 TOMM34 PNMA1 INA EIF3D SPON1 MTUS1 CARS1 CINP TMEM220 SDHA RTN1 DARS2 RSL24D1 LPIN1 TMEM184B NELL1 SULT1A1 ZNF551 CHTOP PAQR8
PDPK1 EBF4 CCNT1 MIS12 SESN2 FN1 PSAT1 TRIM35 RCOR1 NEIL2 DEPDC1 COL2A1 ENPEP ZKSCAN1 GPS2 GPR137C METTL2B ZCCHC12 RHBDF2 SOX11 TSPAN2 EFEMP1 YY1 MAF NEFL
GNG4 GSKIP HAUS4 TMEM209 NCOA3 UBE2G1 IGSF1 SHPK TTC19 MTHFD2 VAPB KCTD9 MMP16 FBXO33 ABHD4 ZNF880 SLC12A7 CCDC25 IL1RAP SNAP29 CHST3 POLA1 EWSR1 CRELD2 METAP1
KICS2 TNFRSF10A CSRP2 KCTD8 HPS4 FGF13 PMM1 CEBPG ESCO2 PLXNB2 ARTN DDX59 OTX2 SELENOP SLC6A13 ADD3 MTMR9 KLHDC10 YWHAE THEM4 BACE1 EFR3B CPT2 KAT14 UNG
INCA1 RTCB NDEL1 ZNF567 SUDS3 TMEM268 ZFYVE1 SCIN TRHDE MAPK1IP1L SRRD NALCN PRMT5 SENP3 GOLGA8B ZFR PRRX1 OXCT1 TMED8 PELP1 GSTZ1 ALDH3A2 BTG1 AIM2 ARC
ERG28 GRIK3 SPRING1 RTL4 NCOR1 SLC25A3 ESYT1 SMC1A SCD CERCAM RAP1B ZNF772 IL17RA PPFIBP1 VPS53 NLRP4 ERI1 COA8 PRDM4 SLC39A14 RDH11 ZDHHC2 NUP88 ERO1A FKRP
GEMIN4 LEPROTL1 STING1 KLF10 SORBS3 CDCA2 ZNF329 HIRA GXYLT1 RARS2 MYO1E COQ5 FAR2 MCL1 GPHN SMYD4 TRIM28 MAPK1 RGS17 FBXO10 EXD2 NTN1 ANKRD46 METTL17 ZNF850
ERMAP ING1 LY6G6F MORN4 PHF20 TXNDC12 TSR1 WDR47 GRB10 NEDD1 TTLL12 TMEM225B PPY CCDC117 COL13A1 PDXP FDFT1 CRK VSTM4 TMEM237 PNMA2 CNTROB IDI1 ENPP2 RPS6KL1
NAA38 HGSNAT H2AZ2 WDHD1 LKAAEAR1 MRPL24 ARMCX2 CDC42BPB CPT1A GNS DGCR2 FBXL7 CLU OXA1L TMTC2 DCXR HMGCR ATXN7L3B MTG2 NIPSNAP1 TUSC3 SPTLC1 STC1 SPARC SFRP1
UXT SEC23A SLC38A2 DCAF10 TNFRSF10D REEP4 LLGL1 IDH2 GABARAP L3MBTL2 TXN2 CSNK1A1 TFCP2 P3H3 ABCB9 GPT2 XPOT RXYLT1 CLYBL FOXRED2 CNNM4 PSMG3 CSNK1E STC2 ACYP1
CPHXL2 MARS1 ULK2 EVL TKFC NIPAL3 RIMKLA GID8 PSMD5 ZBTB41 CFAP73 PXMP2 ANAPC5 CCAR2 CTNNA3 DGLUCY STX12 FXYD6-FXYD2 TXLNG AGK SART3 ZNF141 TSPO LPL AFF2
SLC35D2 MYH15 VSIG2 PPP4R3A PRPSAP2 DPH5 ZBED3 CHURC1 ADSL FAM234B NFYA ANKFY1 CSPG5 COPS7A ADIPOR2 NCDN ZSWIM7 AKAP10 TRA2B NCBP3 ASAH1 TECPR2 ELP5 XYLT1 CUX2
DHTKD1 NXN TAX1BP3 PRMT2 DDIT3 FCGBP ZNF324 KLHL15 EDA2R SLC47A1 PSD3 DDIAS SLC25A44 TMEM87A SLC39A9 SPECC1L ITGAE TMEM254 TTYH2 SLC7A11 FBXO21 LDLR SH3YL1 THNSL1 POLR3D
POLR2A ANAPC16 NEK9 CAMKK2 PTK2B PMAIP1 EXTL3 PLEK2 FAM216A GPBP1L1 GNPTAB MAX KREMEN1 TSEN15 KLHL42 GSTCD LGMN CENPV ZNF395 XPC GID4 IFITM2 MYD88 ZYG11B KIAA1143
PSEN1 R3HCC1 NAP1L1 UNC5D IMMP2L TULP3 ELP3 UNC119B ADPRS EPN2 HSP90AA1 ATF3 DRAM2 ASNS PYROXD1 L2HGDH EPRS1 ZNF354C SLC7A2 SLC7A5 MGAT5 C6orf89 TIGAR RALGAPA1 ZNF286A
THSD7B SUPT16H PHF5A TMBIM6 MTA1 PHGDH KCTD10 TRIAP1 TMSB4X COL14A1 CTSB LIN52 SLC25A11 RIOK2 EML1 MAP2K4 ZNF30 ENDOV TTPAL ZBTB35 SLC16A9 PPP6R2 ENTPD4 SULF2 LRPPRC
PPP2R2A ASB8 SLC6A9 PPP3CC ATPAF2 DHRS4L2 FBXO4 B4GALT5 COL25A1 TNFRSF10B OGA WDR3 CAPN2 TMEM167B ECH1 TMED4 SHMT2 COL6A2 TSC22D3 DBF4 PINX1 FAM149B1 ACADVL TSTD1 VPS36
ACSM3 DHRS4 ADAM12 RRP7A XRCC6 CHD3 LARS1 TMEM164 FXR2 NCKAP5 MDM2 B9D1 CSRNP2 RABEP1 ARHGAP44 ERLIN1 PITHD1 ZNF596 MPRIP ZNF304 ATF4 EIF1 CNIH1 NUCKS1 CHAC1
RNF34 SGSM3 TOP3A TM2D3 INTS10 SYAP1 MYBBP1A TTLL1 ARL6IP1 ARB2A CCND2 CD99 COX10 NDRG1 PRKAG1 SLIT3 ABR MAPK12 CEP85 FLRT2 MAP3K12 KLHDC2 RBFOX2 SUCO HERPUD1
ADPRM IBA57 SLC30A6 INPP5B NKAIN2 C8orf33 TARS3 POLR3B XPNPEP3 CHODL GGPS1 PCDH17 PLAGL1 ATXN10 DGCR6L PCDHGC5 DRG2 TBCK SLC35D1 NUDT4 MXD1 DYNLL1 EIF5AL1 SNX6 RND2
DDIT4 PDGFRL RBMS2 DNAJC6 ALDOC IFI27L1 MOAP1 COQ6 SULT4A1 CHMP7 ZNF74 TIMM22 GADD45A TNKS FABP5 ANGEL2 CNTN4 MED29 TMEM106B MAGOHB RNF41 ST6GALNAC3 HHAT GAPDH MCAT
ATP5MJ SLC30A1 KRR1 OSBPL6 SREBF2 C15orf40 INPP5D MED31 CDCA4 ATF6 SLC6A15 BID H3-3B CRCP THOC5 FAM120B PAPOLA METTL16 PCM1 TMEM50A ZNF84 CPNE7 ZBTB39 TP53 SMG6
CNOT7 MPHOSPH9 BIN3 FAM120C THSD4 ZNF287 SPATA7 TARS2 NUDT3 OPCML MROH6 SOX6 BACC1 PARD3B DERL2 ALDH6A1 AEBP2 NPTXR PKIA NVL EIF2B2 DPYSL2 HOXC11 CRKL RBM8A
DLST ICA1 EIF2S3 ZDHHC22 CCDC85C COX16 CDPF1 COL6A1 UBE3B NT5M WDR20 TRIB1 HMGCS1 WDR89 WDR70 PLD6 DDR2 M6PR NT5DC3 RACGAP1 PARVB LOX MYOM2 EFNB1 RYR1
SINHCAF SLC7A1 SUMF2 DAG1 DHX33 POMK UBE2W SALL2 PACC1 ZNF410 TTLL10 UNC13A LETMD1 CMAS AZIN1 IGFBP3 PEX26 AKR1A1 RTL10 CALCB CKS1B CARS2 LAMB1 ZNHIT6 ATP1B2
NGRN COLGALT2 CALM1 C10orf143 ACO2 LARGE1 NELL2 ATP10D FCF1 EPHX1 PCK2 ZNF862 NT5C2 BTF3L4 MLEC PTCHD1 RHOBTB2 CYP2J2 XPO7 ULBP1 RBM15 VPS41 GFRA1 TEDC1 ZC3H10
RNF185 AREL1 SHMT1 POLR1A P4HA1 NHSL1 SHANK3 PAFAH1B1 HSPA8 SNRPD3 POMT2 PPM1F RBSN ATF7 STK31 RABL2B COPS3 MRM3 COG2 TRPV1 EIF3L TOM1L2 CYB5D1 TPST2 MCPH1
STMN3 NXPH4 IRS4 TRAPPC1 MYH10 FSTL1 MMACHC TARS1 YARS1 PSPH GPAM MGST1 CDK16 ZNF740 DPYD DESI2 SIKE1 TVP23B ELAC2 RCBTB1 BCL7A VAMP2 NECAP1 HMGCL INTS9
RPL22L1 ENO2 CD46 MSMO1 FOXM1 ZNF268 INSIG1 FOXO3B MIURF MIMS2 PDIK1L GSTT2B GATC CTDNEP1 AIFM2 NUP50 C1QBP IARS1 GALNT2 TENM4 PIGL SGCD ZNF569 ZBTB5 CLIC4
KANSL2 ALDH5A1 SMARCD1 ZC3H14 BLOC1S2 MYC BMP2 PDE3A ST13 RAMP2 TXNRD2 CCNB1IP1 ADGRG2 KLHL12 GRM8 TSPAN7 PCSK6 BCAT1 SLC25A37 CSTF3 XBP1 CNOT4 RUNX1T1 MAL2 PLEKHB2
ZZZ3 USP18 INIP PIGH PPP1R3B PPFIA2 PEMT GATAD1 PRKACB PRTFDC1 PCBP2 ADAMTS5 MTRFR PITPNA PCP4L1 TENM3 USP33 ZRANB3 LONRF1 PYGL MARK3 TMEM106C ZNF532 EIF4B EMID1
DNAL4 SCARF2 PLOD2 PLSCR3 MPDU1 SACK1H ABCA3 FOLH1 ATPAF1 CNIH3 SCO1 AGPAT5 HEXIM1 FCAR GTF2H3 TMED10 ZNF644 TMEM132B RANGAP1 GLOD4 RPLP0 TXLNA SPTLC2 FZD9 BAG5
CS DDX24 TOX3 MINK1 ACOT2 LRP11 PTPRZ1 TMEM267 EMC6 LYRM9 SARAF GSTP1 WARS1 GALP SENP8 DPYSL3 ETNK1 ATP6V1B2 SF3A1 SIPA1L1 RAB3C PUS10 PIM2 PRKAB1 FAM220A
NGFR SLC6A8 SGSM2 KHDRBS3 TRAPPC6B LIX1L TXNDC16 RHNO1 DCAKD KIF13B SIAE XRCC3 PPAN-P2RY11 EIF4EBP1 DNAJB6 MED9 ZNF875 ZNF280B USP11 LOXL2 MTRR GARS1 MDP1 XKR5 NUDCD3
ZC3H7B MXRA7 TWIST2 SERPINI1 RIN3 VASH1 OGDH PYGO2 EIF4A1 TBC1D2B FKBP10 PCCB TSNAX ACADS PBK ZNF544 PPP1R12C RBBP7 ADPGK CEMIP2 SMCR8 APEX1 CCNK ST3GAL3 NRXN3
CDH11 VCL SPAG7 HIBADH SDC2 DLC1 NEFM

Study: GSE158834
